# DActinomycin-0.06 mg/kg in Saline-Rat-Bone marrow-1d

Organism: Rattus norvegicus
Source: Enrichr library DrugMatrix
Set type: genes differentially expressed in rat or human cells and tissues after a compound
Resource: https://ntp.niehs.nih.gov/drugmatrix/

Up-regulated or higher (318):
Degs1, Mob1a, Wdr45, Smpd1, Tgoln2, Trappc2, Atp1b3, Papola, Pcolce, Samm50, Raly, Csde1, Map4k2, Uck1, Cyb561a3, Gclm, Cdr2, Atp5mf, Septin2, Hemgn, Rpl32, Tcp1, Phospho1, Isca1, Tmed9,
Fgl2, Fam76a, Tmed2, Acsl4, LOC366772, Urod, Git2, Rab11a, Luc7l2, Prdx1, Serp1, Arl4a, Myh9, Papolb, Ppp2r1b, Gsap, Abcb6, Ppp3r1, C1qa, Selenow, Emb, Rpl12, Bcas2, Gripap1, Slu7,
H2ax, Dhrs11, Lyz2, Creg1, Cdc25b, Atp6ap2, Hnrnpk, Rnaset2, Cd48, Tepsin, Bri3, Dhrs1, Eif3h, Tle5, Rpl6, Slc66a3, Derl1, Fem1b, Ybx1, Pttg1ip, Pdcd6ip, Cr1l, Vim, Pnp, Ctss,
Rfc1, Fgf9, Hmgb1, Prim1, Eif4e2, Plcl2, Rps3a, Fech, Tspan8, Atad2, Flna, Ggh, Polr2f, Alox5ap, Psma5, Nedd8, Ppp1cc, Rec114, Fhl1, Rps15, Pilrb2l2, Atp5mc1, Ncapd2, Ndel1, Rnasel,
P4hb, Psme4, Eri1, Fancd2, RGD1561181, Rps17, Alox15, Cfl1, Cd53, Prdx2, Glod5, Tmpo, Arhgap21, F5, Arhgdib, Ccnl1, Pts, Rps19, Mrpl18, Tmed10, Ypel4, Nnt, Cnp, Tmed7, Septin5,
Cep85, Lamp2, Nme1, Bzw1, Tmcc2, Tmem14c, Taldo1, Hp1bp3, Cox5a, Tyms, Cd36, Angel2, Atp5pb, Trak2, Lsp1, Kansl1l, Mpst, Macroh2a1, Pcna, Atp5mc2, Psmc2, Lars1, Calm2, Dlgap5, Slc7a9,
Txnip, Bcap31, LOC682398, Pdlim1, Ddx27, Naxe, Tmem50a, LOC120101643, Slain2, Ap1s2, Hnrnpf, Psmb7, Arpc1b, Ostf1, Mcm3ap, Rbm39, Ldha, Swi5, Fermt3, Cenpt, Gabarap, Pla1a, Vwf, Slc6a4, Vps25,
Fibp, Hp, Rnf139, Ctsz, Slc16a1, Cmpk2, Ttyh3, Tprg1l, Dstn, Supt16h, Hmgb2, Rheb, Rack1, Uqcrh, Gmfg, Cdkn2c, Acta2, Arl6ip5, Ola1, Nedd4, Dek, Morc3, Stx4, Rsl1d1, Npy,
Mknk1, Wapl, Cog2, Tpm2, Wdr13, Kdelr2, Tomm22, Ptprc, Jtb, Tnip1, Cox7b, Snrpel1, Rpl29, Anxa1, Ndufb10, Tram1, Eif4a1, Cd63, Bsdc1, Use1, Zfx, Srgn, Dnase1l3, Plrg1, Cdk1,
Stradb, Sptbn1, Lmo4, Pnrc2, Fnbp4, C17h6orf62-ps1, Kcnn4, Smim7, Mtarc2, Npm1, Rps5, Ap2m1, Khk, Ilk, Cdca8, Polr2g, Uso1, C1qbp, Sod1, Tln1, Nfe2, Pgam1, Sparc, Usp3, Npc2,
Prg2, Lgals1, Atp5po, Stk10, Bpgm, Rpsa, Rpl10a, Tgfbr1, Fmc1, Mmp14, RBMXRT, C1h11orf58, Icam2, Hmgn3, Ccng1, Tpm4, Rab8b, Pum1, Eef1e1, S100a9, Slc25a3, Svip, Itpa, Rb1, Gdi2,
Exosc4, Rraga, Itm2c, Lcp1, Psmc1, Fcnb, Ubqln4, Rpl10, Hacd2, Srsf5, Ifngr1, Cggbp1, Glul, Pdia3, Sdcbp, Irak1, Gstm1, Pgap2, Sae1, Rpl39, Ncaph2, Rps6, RGD1564906, Cdkn3, Chd3,
Numa1, Dynll1, Lbr, Lamp1, Cltc, Ceacam1, H1f0, Ppp1cb, Rsad2, Sart3, Psmb3, Rasa3, Capg, Hnrnpa1, Rgs19, Sgta, Resf1, Diaph1

Down-regulated or lower (282):
Adora3, Akr1a1, Alad, Alas2, Anapc15, Anp32e, Arf4, Arf5, Asic3, Atg101, Atp5f1a, Atp5f1c, Atp5f1d, Atp5mc3, Atp6v0b, B3GNT1, Baat, Banf1, Btf3, Btg2, Bud31, Bzw2, Ca2, Calm3, Capn15,
Carhsp1, Cbx5, Ccl6, Ccni, Cd37, Cd74, Cdc50a, Cdca4, Cdh1, Cdk11bl1, Cdk19, Chst10, Churc1, Cib1, Cic, Cln6, Clta, Cnot8, Cnpy3, Copb2, Cops9, Cpeb4, Cstb, Ctla2a, Cul3,
Cxxc5, Dapk1, Ddx39a, Ddx54, Dnajc9, Dnpep, Dohh, Dusp2, Eef1b2, Emc2, Etf1, Exosc5, Faap24, Farsb, Fbl, Fbxo9, Fbxw11, Fen1, Fmnl3, Fth1, Fundc1, Furin, Fxr2, Fzd5, Gabpb1,
Gars1, Gbe1, Gda, Gnb1, Gsta2, Gtf2b, Guk1, Hal, Haus4, Hcfc1r1, Hipk1, Hk1, Hmces, Hmga2, Hmgn1, Hmox1, Hnrnpm, Hopx, Hprt1, Hspa5, Hspa8, Hspe1, Iars1, Ibsp, Ikzf5,
Immt, Incenp, Ing4, Inhbe, Ints13, Jchain, Kansl3, Kcna2, Kdelr1, Kel, Kgd4, Kifc1, Lage3, Lamtor2, Larp4b, Lcn2, Ldhal1, Lgals3bp, Lig1, Limd2, LOC120102456, LOC685548, Lyl1, Maf1, Mag,
Marchf6, Mbd3, Memo1, Mgat1, Mgst1, Mier1, Minpp1, Mkrn1, Mmp2, Mmp9, Mpnd, Mpp1, Mrpl41, Mrpl43, Mrpl53, Mrps12, Mrps18b, Mrps24, Mrps35, Mrps5, Msrb1, Mybl2, Nap1l4, Ncln, Ndufa3,
Ndufa5, Ndufb11, Ndufb8, Nkg7, Nlgn2, Nop53, Nptxr, Nudt4, Nup210, Nup93, Pabir1, Pacc1, Pan3, Papss1, Paxip1, Pcbp1, Pcsk7, Pecr, Pgap6, Pgk1, Pik3cd, Pklr, Plac8, Pmvk, Pnrc1,
Popdc2, Ppa1, Ppp1r9b, Prf1, Prkag1, Prpf38b, Prph, Prpsap2, Psma4, Psmb10, Psmb4, Psmd2, Ptdss1, Ptpa, Ptpn18, Puf60, Pygo2, Rab5if, Racgap1, Ran, Ranbp9, Rassf5, Rbbp6, Rere, Rfc2,
RGD1563521, Rnf10, Rnf114, Rnps1, Rpia, Rps10, Rps11, Rps20, Rps8, Rrm1, Rrp7a, Rsrc2, S100a4, S100b, Sars1, Scn4a, Scoc, Sdf2l1, Sdhb, Septin1, Serbp1, Sert1, Setd1a, Sf3b2, Slc30a9,
Slpi, Smad5, Smap2, Smco4, Snrpb, Snw1, Snx5, Spc24, Spcs3, Srrm2, Srsf11, Stk38, Stmn1, Tacc3, Tacr1, Taf6l, Tagln2, Tardbp, Tbc1d2b, Tbca, Tbpl1, Tceal8, Tfrc, Tmem256, Top1,
Tpcn1, Trappc10, Trim28, Tsc22d4, Tsen34, Tspan3, Tuba1b, Tubb4b, Txn1, Tyrobp, Uba2, Ube2b, Ube2j2, Ubl3, Ubxn6, Ucp2, Uhrf2, Usf2, Usp38, Usp5, Vdac2, Vps51, Vps72, Vsir, Wbp2,
Wdr83os, Xpo1, Ybx3, Ypel3, Ythdf1, Ywhah, Zfand6
